# Berbamine (dihydrochloride)_C32

Organism: Homo sapiens
Source: Harmonizome dataset Tahoe Therapeutics Tahoe 100M Perturbation Atlas
Set type: drug perturbation
Association: gene-drug perturbation associations by differential expression of gene following drug perturbation
Measurement: gene expression by RNA-seq

Berbamine (dihydrochloride) perturbation in C32 cell line (Tahoe Therapeutics)

Increased expression (100):
FN1, IGFBP3, NDRG1, EIF4H, CD109, LOC112694756, AKAP12, NAV2, PRKRIP1, ERO1A, SCD, ZMIZ1, PTTG1IP, KIRREL1, ITPR1, GOLGA4, CHSY1, CENPF, SRRM2, EEF2, HLA-C, TAC4, TBC1D22A, HSPG2, VEGFA,
PRELID2, FBXO7, BACE2, P4HB, FYN, IGF2, PPFIA4, BHLHE40, FOSL1, HLA-B, GBE1, TIMP3, RNF213, MRPS6, MMAB, SLC6A6, GNPDA1, SCARB1, SET, STXBP1, RPS12, PDK3, LMNA, TIMP2, PLCG1,
PRRC2C, NCOA1, CEP250, HMGCS1, RAB6A, SERGEF, MFSD12, CLMN, BNIP3, PTPRJ, MMP14, FAM162A, ANO6, ZCCHC7, SMG1, RPL3, TMEM255B, FLNA, ESYT2, CABIN1, PRKCE, GRK5, HLA-A, SSH1, STRIP2,
SRRT, SDC3, ATXN1, PPP1R15A, PTPRD, RNASE12, LHFPL2, RPL27, RACK1, ZNF148, FBXO42, TPR, HILPDA, SREBF2, HDGF, PFKFB4, UBE4B, TMEM41B, RILPL1, FOXN3, UACA, PITPNC1, POM121, HIP1, KDM2B

Decreased expression (100):
- GAPDH (glyceraldehyde-3-phosphate dehydrogenase)
- SERPINE2 (serpin family E member 2)
- IMMP2L (inner mitochondrial membrane peptidase subunit 2)
- IFI16 (interferon gamma inducible protein 16)
- HSP90AB1 (heat shock protein 90 alpha family class B member 1)
- FMN1 (formin 1)
- NUCKS1 (nuclear casein kinase and cyclin dependent kinase substrate 1)
- PDIA4 (protein disulfide isomerase family A member 4)
- HSPA5 (heat shock protein family A (Hsp70) member 5)
- PABPC1 (poly(A) binding protein cytoplasmic 1)
- GPC6 (glypican 6)
- UBE2H (ubiquitin conjugating enzyme E2 H)
- MKLN1 (muskelin 1)
- PTPN12 (protein tyrosine phosphatase non-receptor type 12)
- MTPN (myotrophin)
- HSP90B1 (heat shock protein 90 beta family member 1)
- PTMA (prothymosin alpha)
- MACROD2 (mono-ADP ribosylhydrolase 2)
- ZBTB20 (zinc finger and BTB domain containing 20)
- COL19A1 (collagen type XIX alpha 1 chain)
- NAMPT (nicotinamide phosphoribosyltransferase)
- BRIP1 (BRCA1 interacting DNA helicase 1)
- RHEB (Ras homolog, mTORC1 binding)
- MT2A (metallothionein 2A)
- IFRD1 (interferon related developmental regulator 1)
- MAGI2 (membrane associated guanylate kinase, WW and PDZ domain containing 2)
- UBR5 (ubiquitin protein ligase E3 component n-recognin 5)
- EGLN3 (egl-9 family hypoxia inducible factor 3)
- UBC (ubiquitin C)
- IER3 (immediate early response 3)
- ARL6IP1 (ARL6 interacting reticulophagy regulator 1)
- NAV3 (neuron navigator 3)
- LRMDA (leucine rich melanocyte differentiation associated)
- HMCN1 (hemicentin 1)
- CPED1 (cadherin like and PC-esterase domain containing 1)
- AHNAK (AHNAK nucleoprotein)
- RBPJ (recombination signal binding protein for immunoglobulin kappa J region)
- NAP1L1 (nucleosome assembly protein 1 like 1)
- SOX5 (SRY-box transcription factor 5)
- ARHGAP5 (Rho GTPase activating protein 5)
- CALU (calumenin)
- COG5 (component of oligomeric golgi complex 5)
- S100A6 (S100 calcium binding protein A6)
- DCBLD2 (discoidin, CUB and LCCL domain containing 2)
- PTCHD4 (patched domain containing 4)
- FUS (FUS DNA/RNA binding protein)
- TMTC2 (transmembrane O-mannosyltransferase targeting cadherins 2)
- HIVEP3 (HIVEP zinc finger 3)
- SLC25A36 (solute carrier family 25 member 36)
- TFG (trafficking from ER to golgi regulator)
- FMNL2 (formin like 2)
- RLF (RLF zinc finger)
- PHLDA1 (pleckstrin homology like domain family A member 1)
- EXOC4 (exocyst complex component 4)
- TPM4 (tropomyosin 4)
- PTGS2 (prostaglandin-endoperoxide synthase 2)
- PDE4D (phosphodiesterase 4D)
- COPA (coat protein complex I subunit alpha)
- VIM (vimentin)
- TNPO3 (transportin 3)
- S100A10 (S100 calcium binding protein A10)
- NCOA7 (nuclear receptor coactivator 7)
- ZC3H11A (zinc finger CCCH-type containing 11A)
- STAU1 (staufen double-stranded RNA binding protein 1)
- UBE2D3 (ubiquitin conjugating enzyme E2 D3)
- PDIA3 (protein disulfide isomerase family A member 3)
- RHOJ (ras homolog family member J)
- FHIT (fragile histidine triad diadenosine triphosphatase)
- RPS6KA3 (ribosomal protein S6 kinase A3)
- TRA2A (transformer 2 alpha homolog)
- INPP5F (inositol polyphosphate-5-phosphatase F)
- HSP90AA1 (heat shock protein 90 alpha family class A member 1)
- TANC2 (tetratricopeptide repeat, ankyrin repeat and coiled-coil containing 2)
- EGR1 (early growth response 1)
- TSC22D1 (TSC22 domain family member 1)
- PPFIBP1 (PPFIB scaffold protein 1)
- BICD1 (BICD cargo adaptor 1)
- SUCO (SUN domain containing ossification factor)
- SDCBP (syndecan binding protein)
- TAGLN2 (transgelin 2)
- HELZ (helicase with zinc finger)
- IFI6 (interferon alpha inducible protein 6)
- ITGB3 (integrin subunit beta 3)
- IFITM1 (interferon induced transmembrane protein 1)
- NPAS2 (neuronal PAS domain protein 2)
- PARD3B (par-3 family cell polarity regulator beta)
- YWHAZ (tyrosine 3-monooxygenase/tryptophan 5-monooxygenase activation protein zeta)
- FRMD5 (FERM domain containing 5)
- LEF1 (lymphoid enhancer binding factor 1)
- TM4SF1 (transmembrane 4 L six family member 1)
- GNAQ (G protein subunit alpha q)
- PXMP2 (peroxisomal membrane protein 2)
- CDK14 (cyclin dependent kinase 14)
- RYBP (RING1 and YY1 binding protein)
- DIAPH3 (diaphanous related formin 3)
- EHBP1 (EH domain binding protein 1)
- MITF (melanocyte inducing transcription factor)
- CSNK1A1 (casein kinase 1 alpha 1)
- VPS13B (vacuolar protein sorting 13 homolog B)
- TM9SF3 (transmembrane 9 superfamily member 3)
